Organism: Homo sapiens
Source: Enrichr library LINCS L1000 Chem Pert
Set type: genes differentially expressed after treatment with a drug or compound
Resource: https://clue.io/

Up-regulated or higher (43):
- BCL11A (BCL11 transcription factor A)
- HSPA1L (heat shock protein family A (Hsp70) member 1 like)
- DDB1 (damage specific DNA binding protein 1)
- CYTH2 (cytohesin 2)
- KLF9 (KLF transcription factor 9)
- PHGDH (phosphoglycerate dehydrogenase)
- ZNF451 (zinc finger protein 451)
- DNMT1 (DNA methyltransferase 1)
- HSPH1 (heat shock protein family H (Hsp110) member 1)
- TXNRD1 (thioredoxin reductase 1)
- BTD (biotinidase)
- HUS1 (HUS1 checkpoint clamp component)
- COL4A3 (collagen type IV alpha 3 chain)
- FDFT1 (farnesyl-diphosphate farnesyltransferase 1)
- PKP3 (plakophilin 3)
- ASPN (asporin)
- C21orf91 (chromosome 21 open reading frame 91)
- ETV2 (ETS variant transcription factor 2)
- TP53BP1 (tumor protein p53 binding protein 1)
- STIMATE (STIM activating enhancer)
- CD40 (CD40 molecule)
- DICER1 (dicer 1, ribonuclease III)
- CAPZB (capping actin protein of muscle Z-line subunit beta)
- RTN3 (reticulon 3)
- CRYZ (crystallin zeta)
- FOXM1 (forkhead box M1)
- PTK2B (protein tyrosine kinase 2 beta)
- A4GALT (alpha 1,4-galactosyltransferase (P1PK blood group))
- CST8 (cystatin 8)
- KLF3-AS1 (KLF3 antisense RNA 1)
- IL16 (interleukin 16)
- IGHM (immunoglobulin heavy constant mu)
- NPHP4 (nephrocystin 4)
- TGM2 (transglutaminase 2)
- DLGAP2 (DLG associated protein 2)
- MPZL1 (myelin protein zero like 1)
- MELK (maternal embryonic leucine zipper kinase)
- MAN2B1 (mannosidase alpha class 2B member 1)
- PRX (periaxin)
- FOSL2 (FOS like 2, AP-1 transcription factor subunit)
- CNTN5 (contactin 5)
- CPOX (coproporphyrinogen oxidase)
- NUP62 (nucleoporin 62)

Down-regulated or lower (61):
- ABAT (4-aminobutyrate aminotransferase)
- ADAR (adenosine deaminase RNA specific)
- ADCY2 (adenylate cyclase 2)
- AKR1C1 (aldo-keto reductase family 1 member C1)
- ANXA11 (annexin A11)
- AP1M2 (adaptor related protein complex 1 subunit mu 2)
- AQP1 (aquaporin 1 (Colton blood group))
- ARHGAP25 (Rho GTPase activating protein 25)
- ARHGAP35 (Rho GTPase activating protein 35)
- ARL4C (ARF like GTPase 4C)
- ATF4 (activating transcription factor 4)
- ATG3 (autophagy related 3)
- ATP6V1D (ATPase H+ transporting V1 subunit D)
- ATXN7L1 (ataxin 7 like 1)
- B4GALT7 (beta-1,4-galactosyltransferase 7)
- BABAM2 (BRISC and BRCA1 A complex member 2)
- BAHCC1 (BAH domain and coiled-coil containing 1)
- BCAP29 (B cell receptor associated protein 29)
- BCAT1 (branched chain amino acid transaminase 1)
- BCKDHB (branched chain keto acid dehydrogenase E1 subunit beta)
- BDH2 (3-hydroxybutyrate dehydrogenase 2)
- BHLHE40 (basic helix-loop-helix family member e40)
- BTC (betacellulin)
- C10orf95 (chromosome 10 open reading frame 95)
- CA4 (carbonic anhydrase 4)
- CACNA1I (calcium voltage-gated channel subunit alpha1 I)
- CADM4 (cell adhesion molecule 4)
- CARMIL1 (capping protein regulator and myosin 1 linker 1)
- CEP85 (centrosomal protein 85)
- CES2 (carboxylesterase 2)
- CFLAR (CASP8 and FADD like apoptosis regulator)
- CHRNA5 (cholinergic receptor nicotinic alpha 5 subunit)
- CLDN7 (claudin 7)
- CPNE6 (copine 6)
- DHRS2 (dehydrogenase/reductase 2)
- DICER1 (dicer 1, ribonuclease III)
- DNAJC12 (DnaJ heat shock protein family (Hsp40) member C12)
- DOCK9 (dedicator of cytokinesis 9)
- EIF2B3 (eukaryotic translation initiation factor 2B subunit gamma)
- ELP5 (elongator acetyltransferase complex subunit 5)
- ESS2 (ess-2 spliceosome associated protein)
- FAM149B1 (family with sequence similarity 149 member B1)
- FGF2 (fibroblast growth factor 2)
- FMO2 (flavin containing dimethylaniline monoxygenase 2)
- GABRA4 (gamma-aminobutyric acid type A receptor subunit alpha4)
- GGA2 (golgi associated, gamma adaptin ear containing, ARF binding protein 2)
- GPRASP3 (G protein-coupled receptor associated sorting protein family member 3)
- HEBP1 (heme binding protein 1)
- HEMK1 (HemK methyltransferase 1, mitochondrial release factors N(5)-glutamine)
- MTCL1 (microtubule crosslinking factor 1)
- NOS3 (nitric oxide synthase 3)
- NRAS (NRAS proto-oncogene, GTPase)
- PLA2G15 (phospholipase A2 group XV)
- PUM2 (pumilio RNA binding family member 2)
- RAB27A (RAB27A, member RAS oncogene family)
- SH3BP5 (SH3 domain binding protein 5)
- SQOR (sulfide quinone oxidoreductase)
- SSBP2 (single stranded DNA binding protein 2)
- XBP1 (X-box binding protein 1)
- ZNF862 (zinc finger protein 862)
- ZSCAN18 (zinc finger and SCAN domain containing 18)

Gene set: CPC006 A549 24H-geldanamycin-10.0
